# Rucaparib

Organism: Homo sapiens
Source: Harmonizome dataset DeepCoverMOA Drug Mechanisms of Action
Set type: drug perturbation
Association: gene-small molecule associations by differential expression of gene following small molecule perturbation
Measurement: protein expression by mass spectrometry

High expression (98):
PEX7, CDCA3, TSPAN3, SH3YL1, CCNB1, NFE2L1, WDR81, ANLN, DDB2, PIF1, TACC3, SMTN, CHSY3, UBE2C, ADAMTS7, GTSE1, ZC4H2, CUEDC2, RABL2A, HNRNPU, SGO2, TPX2, INCENP, AURKA, CKAP2L,
ASIC1, CDCA5, TP73, CHST3, HBA1, TNKS, KIF18A, NRBP2, RGPD8, CCND3, NUSAP1, RPE, CASC3, AXIN1, CKAP2, ATP5PF, PRC1, BLZF1, SGO1, HMMR, CDC20, NPDC1, PARPBP, TRAF3IP2, LTBP3,
PRRC2B, TMOD2, YBX3, CENPF, NAV2, FSTL3, CLSTN3, PSRC1, RACGAP1, PIMREG, ELF4, JPT1, CCNA2, TIMM13, KIFC1, DEAF1, DNAL1, SLC35A4, SH3BP2, GKAP1, TIMM10B, M1AP, FDXR, RRM2B, SASS6,
EIF2B4, AURKB, CEP72, HIKESHI, MARCKS, GALT, KIF20A, ERCC6L2, ARHGEF19, LRR1, ZNF428, EPS8L2, PCLAF, TERF1, BIRC5, NEK2, STMN3, GMNN, JARID2, CHAC2, CEP104, FBXL6, FAM124A

Low expression (100):
TRIM29, CCDC15, ANKRD18B, DES, BTBD8, KMT2B, TTLL4, ENO1, STING1, AKR1C3, BAHCC1, KSR2, GPN3, ZNF275, AZGP1, RGN, SERINC1, CTNND2, CCPG1, NR1D2, SLC6A17, ZFAND6, EPB41, INPP5J, SLC7A1,
SET, COA3, ARID5B, GJB3, SLC7A2, CEBPB, GCSH, SERPINE1, CTSL, TMEM97, FAM171A1, ZNF460, NOP10, IFRD1, IFITM3, PRSS8, DCHS1, WIPI1, PTBP1, KCNAB2, TRMT2B, ARL15, SLC26A2, POLR1D, PTPRD,
STC2, CCDC91, ZFTA, MTPAP, BLOC1S1, PSPH, TRIM68, PCLO, SPC24, L1RE1, CBLC, SLC38A2, TRIML2, MT2A, TPM4, PPP1R2, KLHL5, BAIAP2, SUCO, FZD1, UPP1, SLC16A6, GCH1, C12orf60, DPYD,
DHRS2, UBXN2B, DGKE, ZNF749, ASNS, FAAP24, SLC2A3, ABHD3, PYGM, CA13, MCTS2, ZCCHC8, MT1F, RIOK3, FBXO33, ADI1, RAPGEF5, GNB1, ALMS1, PRKX, FBXL4, HSP90AB1, CYP24A1, TMPPE, TMEM230

Link: https://pubchem.ncbi.nlm.nih.gov/compound/9931954
